Mebendazole_NCI-H1792
Homo sapiens, Harmonizome dataset Tahoe Therapeutics Tahoe 100M Perturbation Atlas

Mebendazole perturbation in NCI-H1792 cell line (Tahoe Therapeutics)

Set type: drug perturbation
Association: gene-drug perturbation associations by differential expression of gene following drug perturbation
Measurement: gene expression by RNA-seq

Increased expression (100):
- FTH1 (ferritin heavy chain 1)
- TMSB10 (thymosin beta 10)
- FAM20C (FAM20C golgi associated secretory pathway kinase)
- SMAD3 (SMAD family member 3)
- VEGFA (vascular endothelial growth factor A)
- ADM (adrenomedullin)
- PDE4D (phosphodiesterase 4D)
- PTMA (prothymosin alpha)
- PRELID2 (PRELI domain containing 2)
- ITPR1 (inositol 1,4,5-trisphosphate receptor type 1)
- HIF1A (hypoxia inducible factor 1 subunit alpha)
- ANGPTL4 (angiopoietin like 4)
- ABCA1 (ATP binding cassette subfamily A member 1)
- MT2A (metallothionein 2A)
- RPL7A (ribosomal protein L7a)
- ZMYND8 (zinc finger MYND-type containing 8)
- IGFBP3 (insulin like growth factor binding protein 3)
- HLA-B (major histocompatibility complex, class I, B)
- SLC6A6 (solute carrier family 6 member 6)
- CALR (calreticulin)
- DHRS3 (dehydrogenase/reductase 3)
- ZEB2 (zinc finger E-box binding homeobox 2)
- RPS19 (ribosomal protein S19)
- KYNU (kynureninase)
- SRRM2 (serine/arginine repetitive matrix 2)
- B2M (beta-2-microglobulin)
- RPL23 (ribosomal protein L23)
- OS9 (OS9 endoplasmic reticulum lectin)
- TMSB4X (thymosin beta 4 X-linked)
- NPC1 (NPC intracellular cholesterol transporter 1)
- CEP250 (centrosomal protein 250)
- HLA-C (major histocompatibility complex, class I, C)
- BASP1 (brain abundant membrane attached signal protein 1)
- RPL35A (ribosomal protein L35a)
- NGLY1 (N-glycanase 1)
- ADAMTS14 (ADAM metallopeptidase with thrombospondin type 1 motif 14)
- ANKRD36 (ankyrin repeat domain 36)
- COXFA4L3 (cytochrome c oxidase associated subunit FA4L3)
- CNOT12 (CCR4-NOT transcription complex subunit 12)
- DOCK5 (dedicator of cytokinesis 5)
- ETV6 (ETS variant transcription factor 6)
- EHBP1L1 (EH domain binding protein 1 like 1)
- LOXL2 (lysyl oxidase like 2)
- COL7A1 (collagen type VII alpha 1 chain)
- RAB27B (RAB27B, member RAS oncogene family)
- RPS17 (ribosomal protein S17)
- NFE2L1 (NFE2 like bZIP transcription factor 1)
- PTPRR (protein tyrosine phosphatase receptor type R)
- FAM13A (family with sequence similarity 13 member A)
- PRKAR1B (protein kinase cAMP-dependent type I regulatory subunit beta)
- RPL37A (ribosomal protein L37a)
- STAT1 (signal transducer and activator of transcription 1)
- RPL4 (ribosomal protein L4)
- RPL13A (ribosomal protein L13a)
- RPL19 (ribosomal protein L19)
- PFKP (phosphofructokinase, platelet)
- PARP14 (poly(ADP-ribose) polymerase family member 14)
- RAB13 (RAB13, member RAS oncogene family)
- TAF15 (TATA-box binding protein associated factor 15)
- RPLP1 (ribosomal protein lateral stalk subunit P1)
- MLPH (melanophilin)
- RNF213 (ring finger protein 213)
- SUPT5H (SPT5 homolog, DSIF elongation factor subunit)
- PPFIA4 (PPFI scaffold protein A4)
- ADD3 (adducin 3)
- WSB1 (WD repeat and SOCS box containing 1)
- YEATS2 (YEATS domain containing 2)
- RARB (retinoic acid receptor beta)
- DYNC2I1 (dynein 2 intermediate chain 1)
- CALCOCO1 (calcium binding and coiled-coil domain 1)
- GYS1 (glycogen synthase 1)
- CSGALNACT1 (chondroitin sulfate N-acetylgalactosaminyltransferase 1)
- CABIN1 (calcineurin binding protein 1)
- RPL36 (ribosomal protein L36)
- RPS3 (ribosomal protein S3)
- CXCL2 (C-X-C motif chemokine ligand 2)
- IFI6 (interferon alpha inducible protein 6)
- LAMB3 (laminin subunit beta 3)
- TPR (translocated promoter region, nuclear basket protein)
- GIGYF2 (GRB10 interacting GYF protein 2)
- RAD51B (RAD51 paralog B)
- HAS2 (hyaluronan synthase 2)
- RBM25 (RNA binding motif protein 25)
- SERF2 (small EDRK-rich factor 2)
- EIF2S2 (eukaryotic translation initiation factor 2 subunit beta)
- RPS29 (ribosomal protein S29)
- MECOM (MDS1 and EVI1 complex locus)
- RHBDF2 (rhomboid 5 homolog 2)
- SF3A1 (splicing factor 3a subunit 1)
- ZNF160 (zinc finger protein 160)
- BMAL2 (basic helix-loop-helix ARNT like 2)
- SOX4 (SRY-box transcription factor 4)
- SMOX (spermine oxidase)
- AHR (aryl hydrocarbon receptor)
- HNRNPUL2 (heterogeneous nuclear ribonucleoprotein U like 2)
- UBE2O (ubiquitin conjugating enzyme E2 O)
- SEC61G (SEC61 translocon subunit gamma)
- ANXA10 (annexin A10)
- MYH9 (myosin heavy chain 9)
- GBP2 (guanylate binding protein 2)

Decreased expression (100):
CXCL8 HSPA5 PCBP2 VIM NDRG1 RICTOR STC1 HSP90B1 PARD3 RAB1A HSP90AB1 PHLDA1 ERO1A CD44 POTEF CDH13 MAP1B RIOK3 USP3 ABL2 GOLGA4 CD55 RBM39 ELL2 GAPDH
RAP1B TFPI2 SPAG9 CAMK1D PDIA3 P4HB ERRFI1 ARIH1 RBPJ GRB10 WAC ITGB1 AKAP13 PABPC1 ATP13A3 ZSWIM6 APBB2 PSMD14 UBA6 JMJD1C FNDC3B NAP1L1 HMGA1 SEC31A LOX
HMGA2 KMT2C ZEB1 LMAN1 MAP1LC3B HNRNPC FUT8 MKLN1 UBE2E2 SEC24A RAB7A ZFAND3 SRP54 TBL1XR1 QKI LDHA MBNL1 EPS8 DDIT3 FAM107B EGR1 DTNA IQGAP1 RLF HSP90AA1
HSPD1 SNX9 DENND4A PALM2AKAP2 ZNF292 USP34 PKM RPLP0 ARF4 CALU NFAT5 BLZF1 ARL5B DST YWHAZ FMNL2 SIPA1L1 UBE2H RABGEF1 PTK2 NEDD4L ABTB2 CANX LRPPRC MARCHF6
